Organism: Homo sapiens
Source: Harmonizome dataset GEO Signatures of Differentially Expressed Genes for Viral Infections
Set type: virus perturbation
Association: gene-virus associations by differential expression of gene following viral infection
Measurement: gene expression by microarray

Increased expression (300):
GPR68, POU2F1, GYPB, RAB3IL1, HAS1, FGF18, NOTUM, ERVH-6, TCAF1, CCDC196, ADORA2A, CFAP161, PLA1A, TTC32, ARPP21, SNAI3, MINDY1, OPALIN, SEZ6, GJD4, STMP1, ZNF761, ZNF568, PRRC2C, LOC100507022,
ZNF143, H2BC18, MATCAP2, ESAM, PLEKHA5, GNGT1, LIPA, STRN, TMEM101, SPATS1, ZIC5, PRND, PCDHGC5, ZC3H13, GPR183, PFKFB2, OTOP2, BHMT, HOPX, HDC, GUCY2D, CRISPLD1, RPL39, SMIM43, FKBP10,
LOC100129831, CIDEA, APRG1, CCDC74B, RNMT, DYNLT2B, TRGV5, CD46, CIT, OR51B2, TAP2, LOC641746, MYBPH, GPR173, BCL2L11, ICMT, NRXN1, TLL1, CDC42BPB, FYN, CIMIP1, SLC4A9, RPL23AP7, DOCK3, POLR2H,
SAA3P, RHO, NSD1, ZNF438, NRIP2, TPRXL, UBE2QL1, TAF7, ERC2, GGNBP2, RASSF9, NR0B2, SPDYA, TBXAS1, CCL25, MAP3K20, SLC11A2, PCDH19, SYCP1, TRIM64, STX18, ZNF600, VRK2, NUCB2, SYDE2,
VN1R4, MTMR11, MAP3K13, USP37, HAUS3, ORF1, HIC1, USP6, SPAG16, MARCKS, ADARB1, BCL11A, FBXO34, ZNF107, NCF4, LIN28B, PHF21A, LYZL6, MNAT1, LOC401098, SLC30A6, KCNH2, CD27, NUDCD2, AGAP1,
CIRBP-AS1, SOCS1, POFUT1, CALML6, SERPINB7, PPP2R3A, PALMD, SYAP1, SERPINF1, GPR4, IL3RA, RPS28, DYRK3, HORMAD2, TAFA3, CREBRF, RASGRP2, DDR2, LRCOL1, ERC2-IT1, LOC100130078, NAA38, DNMT3B, EFEMP2, DMRT3,
BPI, TNFRSF1B, ANP32E, NKAIN1, GSTM5, SPATA18, ZNF804A, LRIG3, GCOM1, KANSL1, TRA2B, PCSK6, EEF1AKMT3, ZNF449, PCTP, KLB, SUCLA2, MEIOC, ZCCHC7, ZNF225, CLTRN, SAMD10, CPNE8, ADCY9, LOC157860,
TNFRSF14, AVIL, COL5A2, LOC728739, LIN37, PRSS58, EFHD1, HLA-DRB6, AIFM1, STGC3, TBX5-AS1, SFRP1, CLIC4, MC2R, EOGT, PYGM, RABEP1, CASP2, ATP9A, IGDCC4, HTR5A, CDC14B, ZNF43, POM121L1P, RPL24,
FCHO2, FGF7, JCAD, IGFBPL1, RBMXL1, CRABP1, FAM161A, CTAGE10P, FAIM2, ZNF615, ME1, AQP5, LAMC3, SERPINC1, TRPM3, BAZ1B, SSBP3, KMT5B, RARB, DRC4, SSBP1, MUC5B, SPRY3, BCAN, RPLP2,
OOEP, MORF4, FZD10, KNDC1, SPTY2D1, EDA2R, ASB9, OR51D1, PSKH2, KIF19, DISP1, NSD3, RAB5A, RPS4Y1, CNTN4, MRPL33, PPP1R9A, VCPIP1, ADIPOQ, RAB3IP, TRIM49, YEATS2, FAM133B, GAD2, RPS13,
MYLK2, SRSF3, MYL7, GAL3ST3, CBLN1, PALM3, SLC16A7, GRM7, MED28, AKAP17A, ICAM5, NR4A2, PP12613, SIX4, CYP4V2, ZNF492, TERB1, PTGDR2, MPC2, IGSF9, ARHGAP12, SARDH, LOC100128840, GSN-AS1, ALPK1,
ATP11C, RBFOX1, FAM20A, STYX, HINT1, KCNJ1, KRCC1, COL5A1, AHCTF1, IMPG2, ZNF407, NUDT4, GNG13, TENT4B, AQP4-AS1, THAP5, PNMA8B, ZNF813, OR4A15, KIF1B, HLA-DRA, AZI2, NTM, TTC28-AS1, TRHDE

Decreased expression (300):
WRAP53, KIF9, ZFTRAF1, LINC00491, EXTL3, NCAPH2, PTPN7, OCIAD2, DDX28, CSTA, LOC728175, CAMSAP1, FUT3, FAHD2A, WDR13, SH3GL1, BAG6, KLHL18, FLII, KLHL21, WASHC1, ZFAND2B, FAM91A1, EML3, ALDH1B1,
HLA-DRB4, HCAR3, VARS2, MICAL3, KRT18P55, GOLGA8A, CAPN1, GTF3C5, INIP, POLR3D, BOLA2B, LZTR1, FASTKD4, SYT15, DTD2, ACOT8, SAP30BP, SGCZ, GPATCH2L, ZNF358, UCKL1, ATAD1, FHIT, KRTAP4-3, CFAP210,
PPP1R12C, ATP13A1, SNX17, PIGS, PAX8, SELENOO, KLHL36, WDR31, RPS27A, SARS2, CARD11, IFNB1, TMED3, ADAM8, GNL1, CDC25B, TMEM62, AMZ2P1, GRPEL1, GRHPR, FLNB, CLPB, TUBGCP2, DPP3, STK11IP,
RMND5B, MAP2K2, MAN2C1, DNLZ, SLC25A39, SCO2, ANKRD23, TMEM54, EPG5, MBD3, RNF115, MAP7D2, TXNRD2, ZNF787, GK2, COL25A1, FERMT1, SBF1, PEF1, C4B, BCL2L12, MZT2B, AKT1, TELO2, PTGS1,
DCTN1, PLXNA1, ARID5A, CRB3, UBE2MP1, KLHL29, PILRA, USP22, MT1G, UTP14A, LARGE1, COPE, HOMER2, ADH4, SLC25A27, CITED4, TIMM44, SGSH, VPS11, MATCAP1, KIAA2013, NPHP3, GMCL2, PLPP2, OPRM1,
AMT, TREX1, LINC00265, BAD, BLID, DDX41, EEF1D, RNF217, GOLGA6L9, SETD6, LAMA3, ELL, TMEM234, PCNX2, NAA10, DPY30, GMPPA, PNLIPRP1, PVR, SALL1, GGA2, SLC39A3, ZFYVE26, RAP1GAP2, METTL22,
SLC75A1, TSPAN14, SSNA1, GOLGA8F, ZBTB3, SFI1, CCDC144BP, NR2F6, DNAAF3, CPA6, UBA7, FAM86B3P, TPRN, IRF3, LAMC2, ZNF195, AVEN, PIK3C3, CCL27, RAB26, RANBP10, DRG2, REC8, ELL3, SLC29A2,
PEX14, CBLC, HSBP1, HYAL3, PKHD1L1, LRRC8E, PAK1, TYK2, NFATC2IP, DUSP5, BTN2A2, EXOSC4, PPP1R16A, VAMP5, ST3GAL1, TSC22D4, NBAS, FBXW8, PEAK1, ERAL1, SNX29, COQ4, TEDC1, KIAA0040, LOC407835,
PPY2P, BCAR1, PLOD1, CDH9, LOC344967, SSR2, MR1, XAB2, PNMA2, SHKBP1, PAQR6, KLHDC8B, METAP1D, LIMK2, INTS15, TRIP6, POLA2, HPDL, EDC3, WDR18, B4GALNT1, PTPN23, FSTL3, ITFG2, ICA1L,
RNF34, DUSP3, SLC36A1, CAPRIN2, CCR2, LOC254896, LOC100506411, TPCN1, ZNF335, FLJ45248, IFT122, RP1, TRIM26, IRF1, CYTH2, LRRC2, NOB1, KCNS1, VPS33B, AFF1, USP19, ZNF276, CC2D1A, DDRGK1, PRMT7,
EHD1, MSRB3, FAM120AOS, CPSF1, HOXD3, CCDC85B, SMAD7, H3-3A, NSUN4, PMVK, CDH19, SPIRE2, EPS8L2, NUP188, SLC28A2, HCG9, NYAP2, SULT4A1, NCAM1, OSBPL7, TRNP1, CD320, AP5Z1, IL2RA, FBXL6,
DRD4, SNX31, PHRF1, E2F1, ST7-AS1, DAPP1, TTF2, ZNF876P, EYS, MRPL55, SPG7, UCHL5, SIRT7, AFAP1L2, ADGRF1, TMEM44, DSEL, DPP7, TOE1, VPS37B, LOC202025, SMYD5, NSUN5P2, EPM2A, GBA2

Gene list: A-Vietnam-1203_CIP048_RG3-2004(H5N1)mutPB1-F2del_0Hour_None_GSE43203
Study: GSE43203
Link: http://www.ncbi.nlm.nih.gov/geo/query/acc.cgi?acc=GSE43203
